Organism: Homo sapiens
Source: Enrichr library LINCS L1000 Chem Pert
Set type: genes differentially expressed after treatment with a drug or compound
Resource: https://clue.io/

Up-regulated or higher (11):
DYRK1B ANO10 UBQLN2 UTP25 H2BC8 DR1 BMP15 CALM1 CASP10 SH3BP5 MISP

Down-regulated or lower (57):
ANKRD27, ANKRD36BP2, APAF1, ARHGDIB, ARHGEF40, ARMC8, ASB1, ATP5MJ, ATP6V0A1, BTN3A1, BTN3A3, C2CD2, CASP10, CD47, CD84, CDC42, CDKL5, CEP104, CNIH1, COL4A6, COL5A1, CTRB2, DAXX, DUT, EGFR,
EIF4G1, ELF5, ELMO1, FEZ2, FGF18, GFI1B, GPATCH3, GPLD1, GPR25, GRK3, GSTA1, GTF2A1, GUCA2B, HESX1, HROB, ITGB5, KARS1, KRT31, LAMC3, LSR, MOG, MYL9, OXCT1, P2RY13, PGRMC1,
PRUNE1, PSMD10, RPN1, SPICE1, STMN1, TFDP1, ZC2HC1C

Gene set: CPC020 MCF7 6H-cladribine-10.0
